Set: estradiol 5757 mouse GSE2889 sample 3607
Species: Mus musculus
Database: Enrichr library Drug Perturbations from GEO
Study: GSE2889
Set type: genes differentially expressed after treatment with a drug or compound
Resource: http://www.ncbi.nlm.nih.gov/geo/

Up-regulated or higher (125):
Satb1 Tpt1 Trgv3 Rps5 Ccl25 Vars1 Tsc22d3 Rplp0 Hba-a2 Pwwp3a Nsg2 Arhgdia LOC100504949 Tmem131 Oaz1 Eef2 Utp3 Etfb Nol6 Psmb9 Rps28 Rps17 Gas6 Ptms Tcrb-J
LOC381765 Ssna1 Gm8225 Rpl38 Rpl5 Slc25a3 Ctdsp1 Septin9 Morf4l1-ps1 Stmn1 Rps29 Fth1 Rps6-ps4 Desi1 Rps2 Rack1 Serinc3 Gm12481 LOC665506 Fam107b Eif5a Ddit4 Ptbp1 H2ac23 Gpi1
Rplp1 Wee1 Rpsa Rbm3 LOC100503055 Lsp1 Il17rb Ero1a Spats2 Actb Rpl17-ps10 Rpl19 Hbb-b1 Hmga1b Gm16374 Gm12508 Rps26 3930401B19Rik Lgals9 Uba52 Ptma Tbxa2r Cd3g Myo18a Tubb5
Rps16-ps2 Hnrnpul1 Tuba1b H2az1 Sqstm1 Rpl23 Fkbp5 Nudcd3 Psmb2 Hectd1 Ppia Rcsd1 Rpl31-ps12 Ubb-ps Eef1a1 Chchd2l2 Arhgdib Trav9d-3 Ctsl Rplp2 Ruvbl2 Zfp36l2 Limd2 Rpl31-ps17 Prkcq
Rpl28 Rpl41 Atp5mc3 Rpl3 Psap Csnk1g2 Slc38a1 Arpc2 Cox19 Pfn1 Lck BC094435 Pom121 Cd8b1 Fau Rpl8 Rac1 Gapdh Fus Ndufb8 Gm4076 Erdr1x Rps4x Wasf2 Arsi

Down-regulated or lower (475):
Abi1, Ablim1, Ccr9, Actl6a, Actn4, Actr3, Adcy6, Adh5, Ahsa1, AI504432, Akirin1, Akr1a1, Akr1b1, Ankrd10, Ankrd44, Ap3s1, Arln, Arpc3, Arpc5, Atf1, Atg3, Atl2, Atp5me, Atp5mf, Atp5mj,
Atp5mk, Atp5pb, Atp5pf, Atp6v0e, Atp6v1f, Atp6v1g1, B2m, BC017643, BC031181, Bcap31, Bcl11b, Btg1, Btg2, Cacybp, Calm1, Calm2, Calr, Capza1, Cat, Cbx4, Ccl21a, Ccng2, Cct2, Cct3, Cct6a,
Cct8, Cd24a, Cd52, Cd74, Cdc42, Cdc42se1, Cdca4, Cdca7, Cdk2ap1, Cep20, Cggbp1, Chchd1, Chchd2, Chic2, Chordc1, Chtop, Ciao2a, Ciao2b, Clk1, Clns1a, Clta, Cmpk1, Cnn2, Cnot1, Cop1,
Copa, Cops3, Cops9, Cox4i1, Cox6b1, Cox6c, Cpne1, Crip1, Csnk2b, Csrp1, Cstb, Cstf2t, Ctbp1, Ctss, Cyb5a, Cyc1, Cyrib, D030056L22Rik, Dbi, Dck, Ddah2, Ddx39a, Ddx39b, Ddx5, Dek,
Dera, Dhx15, Dmac1, Dnaja1, Dnajb1, Dnajb9, Dnpep, Dock2, Dstn, Dtymk, Dut, Dynll1, Dynlrb1, E2f8, E430024C06RIK, Edem1, Edf1, Eef1b2, Eef1e1, Egr1, Eif1, Eif1b, Eif3d, Eif3g, Eif3i,
Eif3k, Eif4a2, Elavl1, Elovl5, Eno1b, Ezh2, Fabp5, Fen1, Fh1, Fkbp1a, Gbp8, Gdi2, Gimap6, Glyr1, Cycs, Gm10221, Gm10268, Gm10269, Gm11847, Gm12191, Gm13363, Gm13430, GM19420, GM20253, Gm3150,
GM3601, Gm5526, Gm5805, Gm6402, Gm6788, Gm9790, Gmnn, Gnb2, Gng10, Gng5, Gpx1, Gpx4, Grpel1, Gzma, H2-Eb1, H2-L, H2-T23, H2bc4, H3f3a, H3f5, Hat1, Hdac1, Hells, Hint1, Hmgcs1,
Hmgn1, Hmgn2-ps1, Hmox2, Hnrnpa2b1, Hnrnpa3, Hnrnpc, Hnrnpf, Hnrnph2, Hnrnpu, Hsp90aa1, Hsp90ab1, Hsp90b1, Hspa1b, Hspa5, Hspa8, Hspd1, Hspe1, Hsph1, Idi1, Ifi47, Immp1l, Impdh2, Inpp5j, Itgb2, Itk,
Itm2a, Itm2b, Jund, Kansl2, Kat6a, Kdg4, Kdm3a, Klhl9, Kpna2, Lamtor5, Lbr, Ldha, Lgals1, LOC100048552, LOC100503721, Lrrc42, Lrwd1, Ltb, Ly6a, Lyz1, Lyz2, M6pr, Mad2l1, Magoh, Mat2b,
Matr3, Maz, Mbnl1, Mcts1, Med10, Med30, Metap2, Micos10, Mien1, Mndal, Mob4, Morf4l2, Mrfap1, Mrpl18, Mrpl22, Mrpl23, Mrpl24, Mrpl30, Mrpl32, Mrpl39, Ms4a6b, Mycbp2, Myl12a, Myl6, Nabp1,
Nap1l1, Ndfip1, Ndufa13, Ndufa3, Ndufa7, Ndufa8, Ndufb11, Ndufb3, Ndufb4, Ndufb5, Ndufb6, Ndufb9, Ndufc1, Ndufc2, Ndufs5, Ndufv2, Ngdn, Nherf1, Nop10, Npm1, Nptn, Nudt21, Nudt5, Nup153, Nup160,
Nutf2-ps1, Nxf1, Id3, Oser1, Ostc, Pam16, Pank3, Pbdc1, Pcbp1, Pclaf, Pdcd10, Pdcd5, Pdcd6, Pfdn6, Phf5a, Picalm, Pisd, Pitpna, Pnp, Pnrc2, Polr2k, Ppid, Ppp1ca, Ppp1cb, Ppp1cc,
Ppp1r8, Prdx1, Prdx2, Prkar1a, Psenen, Psma2, Psma3, Psma4, Psma6, Psma7, Psmb6, Psmc2, Psmc3, Psmc4, Psmd14, RAB1, Rab5if, Rad21, Rag1, Rag2, Ran, Rap1a, Rap1b, Rassf1, Rbbp7,
Rbm7, Rbmxl1, Rgcc, Rgs14, Rhoa, Rnf145, Rpa3, Rpl13a, Rpl14, Rpl17-ps9, Rpl18, Rpl21, Rpl22, Rpl22l1, Rpl27, Rpl27a, Rpl34, Rpl36, Rpl36a, Rpl36al, Rpl37rt, Rpl39, Rpl7, Rps10, Rps11, Rps12,
Rps13, Rps15a, Rps19, Rps20, Rps25, Rps27a, Rps27l, Rps27rt, Rps7, Rsrp1, Rtraf, S100a10, S100a11, S100a8, Sap18b, Sar1b, Scand1, Scd2, Sdf2, Sdha, Sdhb, Sec11c, Sec23b, Selenof, Selenoh,
Selenok, Selenop, Selenot, Sem1, Septin7, Sf3b3, Sf3b4, Sft2d1, Sh3bgrl3, Shisa5, Sirt7, Slbp, Slc38a2, Smarcd2, Smc4, Snrnp27, Snrpa, Snrpc, Snrpe, Snrpg, Snu13, Snx3, Spcs1, Spcs2, Sptssa,
Sqle, Srgn, Srm, Srp14, Srrt, Srsf1, Srsf3, Srsf5, Srsf7, Stag2, Stard7, Stk17b, Stk26, Stk38, Sub1, Sucla2, Suclg1, Sumo1, Sumo2, Syvn1, Taf9, Tbata, Tcea1, Tcl1b3, Tfdp1,
Tgtp1, Tipin, Tkt, Tmem176b, Tmsb10, Tmx1, Tnks2, Tomm20, Tomm5, Top1, Topbp1, Tor4a, Tra2b, Trat1, Trim59, Trp53inp1, Tsc22d4, Tspan3, Tuba1a, Txndc12, U2af1, Uba2, Ube2a, Ube2b, Ube2d1,
Ube2d2a, Ube2d3, Ube2e1, Ube2n, Ube2v1, Ubr5, Uqcrb, Uqcrc1, Uqcrc2, Uqcrfs1, Uqcrh, Vasp, Vbp1, Vdac3, Vim, Vps4b, Wdr83os, Xlr4c, Yipf5, Ywhae, Ywhaq, Zbtb18, Zbtb2, Zranb2
